Gene set: CRCGN017_MCF10A.TP53.M_24H:N24
Species: Homo sapiens
Database: Harmonizome dataset Carcinogenome Chemical Perturbation Carcinogenicity Signatures
Description: indeno[1,2,3-cd]pyrene 11.31 um perturbation at 24 h in MCF10A.TP53.M (Carcinogenome)
Set type: small molecule perturbation
Association: gene-small molecule perturbation associations by differential expression of gene following small molecule perturbation
Measurement: gene expression by L1000 assay

Increased expression (18):
ADGRE5 EAPP CDCA4 KDM5D ANO10 SRP54 DDX3Y RPL39L EIF1AY SLC25A13 MBIP SPTSSA TIPARP RALGAPA1 STK10 RXYLT1 AGL EVL

Decreased expression (19):
KIF14, DNAJA3, HMG20B, PCNA, KDM3A, SMC1A, UBA2, KDM5C, EIF2D, ASPM, LOC124905557, SRP9, ALKBH1, ZNF263, PHEX, THAP11, DCLRE1A, OLAH, PAM16
